Organism: Homo sapiens
Source: CM4AI KOLF21J CRISPRi Gene Perturbation Atlas, Harmonizome

Up-regulated genes (214):
ABCA9, ABHD12B, ACKR2, ACY3, ADAMTSL2, ADRB2, AIPL1, AKR7L, ALLC, AMY1C, APOB, ARSF, ARX, ASB12, ASCL1, ATOH8, BRDT, BSDC1, C19orf67, C1QTNF9, CALD1, CAPNS2, CATSPERT, CBR4, CBX3,
CCDC152, CCDC27, CFAP99, CLEC6A, COX7A1, CPT1B, CRISPLD1, CXCR2, CXCR5, CYP2A13, CYP2E1, CYP3A4, CYSLTR2, DAGLB, DAW1, DCT, DDX18, DDX60, DLG5, DLGAP4, DNAH8, DSCAML1, E2F8, EBF1, EEIG2,
EGR3, EMC10, EPB41L3, EPX, ERVW-1, EVPL, FABP6, FADD, FAM135B, FCGR1A, FIBIN, FOSB, FOXA2, FRMPD2, FSHR, GABRG2, GALNT15, GARIN1A, GATA3, GCNT3, GCSAML, GDPD3, GFI1B, GGN, GIMAP4,
GLOD5, GLYATL3, GNAO1, GOLGA8Q, GP1BB, GRK7, HGFAC, HLA-DRB1, HLCS, HMG20A, HMGCLL1, HSPB9, IFI30, IHO1, IL18R1, IL36R, IL40, IL5RA, ISLR, JCHAIN, KRT3, LAX1, LGSN, LOC102724877, LPA,
LRTM2, LTB4R2, MAB21L1, MAB21L4, MAOB, MC4R, MEIKIN, MEIS2, MMP10, MMP20, MPP4, MRC1, MS4A4E, MSANTD2, MT1E, MUSTN1, MYH13, NEUROG2, NFIX, NPIPA8, NR5A1, NTN4, NUDT18, NUGGC, ODAD1,
OPA3, OR10A6, OR11A1, OR2AJ1, OR2B3, OTX1, OVOL1, PCARE, PDE1B, PGC, PGM5, PIGH, PIGZ, PITX3, PKD2L1, PLAAT3, PMCH, PMM2, PNMA6F, PRAP1, PRB3, PREX1, PRMT9, PRR7, PSORS1C1,
PTGDR2, PTGER2, PTGER4, PTH, PTPN14, PTPRO, RAB14, RAG2, RBBP8NL, RDH16, RHBDD1, RHOQ, RNF113B, RNF24, ROM1, SCUBE1, SEMA3G, SFXN1, SHOX, SLAMF6, SLC22A13, SLC22A25, SLC25A2, SLC32A1, SLC45A2,
SLC5A8, SLC6A17, SLC6A2, SLC9C2, SLCO1C1, SLX1B, SMPX, SPINK13, SSTR5, ST6GALNAC2, STAR, TAS2R41, TFPI, TIE1, TMEM116, TMEM139, TMEM179, TMEM71, TNFSF10, TOMM20L, TPPP3, TRPM2, TRPV5, TSPAN11, TSPAN32,
TTC9B, UBA7, UCP3, UPK3B, VN1R1, WASHC2A, WFDC8, WFDC9, WNT16, WNT4, WNT9B, XRN1, ZNF664-RFLNA, ZNF829

Silenced gene: HEBP2
